Organism: Homo sapiens
Source: Harmonizome dataset Tahoe Therapeutics Tahoe 100M Perturbation Atlas
Set type: drug perturbation
Association: gene-drug perturbation associations by differential expression of gene following drug perturbation
Measurement: gene expression by RNA-seq

Increased expression (100):
- HILPDA (hypoxia inducible lipid droplet associated)
- INTS6 (integrator complex subunit 6)
- MRPS6 (mitochondrial ribosomal protein S6)
- NDRG1 (N-myc downstream regulated 1)
- SLC2A3 (solute carrier family 2 member 3)
- SLC5A3 (solute carrier family 5 member 3)
- KCNMA1 (potassium calcium-activated channel subfamily M alpha 1)
- IGFBP3 (insulin like growth factor binding protein 3)
- PLIN2 (perilipin 2)
- CD55 (CD55 molecule (Cromer blood group))
- FAM13A (family with sequence similarity 13 member A)
- ESYT2 (extended synaptotagmin 2)
- HSP90B1 (heat shock protein 90 beta family member 1)
- GRB10 (growth factor receptor bound protein 10)
- GBE1 (1,4-alpha-glucan branching enzyme 1)
- ERRFI1 (ERBB receptor feedback inhibitor 1)
- HIVEP2 (HIVEP zinc finger 2)
- ZFP36L1 (ZFP36 like 1 zinc finger CCCH-type)
- HERC4 (HECT and RLD domain containing E3 ubiquitin protein ligase 4)
- ZSWIM6 (zinc finger SWIM-type containing 6)
- VEGFA (vascular endothelial growth factor A)
- RABGEF1 (RAB guanine nucleotide exchange factor 1)
- FOSB (FosB proto-oncogene, AP-1 transcription factor subunit)
- GPRC5A (G protein-coupled receptor class C group 5 member A)
- UBA6 (ubiquitin like modifier activating enzyme 6)
- STC1 (stanniocalcin 1)
- QKI (QKI, KH domain containing RNA binding)
- BNIP3L (BCL2 interacting protein 3 like)
- EPAS1 (endothelial PAS domain protein 1)
- SIRT1 (sirtuin 1)
- DDIT4 (DNA damage inducible transcript 4)
- CADM1 (cell adhesion molecule 1)
- LIMCH1 (LIM and calponin homology domains 1)
- ERO1A (endoplasmic reticulum oxidoreductase 1 alpha)
- UBAP2 (ubiquitin associated protein 2)
- SDK1 (sidekick cell adhesion molecule 1)
- TTC19 (tetratricopeptide repeat domain 19)
- NR4A2 (nuclear receptor subfamily 4 group A member 2)
- SEMA4A (semaphorin 4A)
- FERMT2 (FERM domain containing kindlin 2)
- HYCC1 (hyccin PI4KA lipid kinase complex subunit 1)
- ZCCHC7 (zinc finger CCHC-type containing 7)
- CLIC4 (CLIC family member 4)
- PALLD (palladin, cytoskeletal associated protein)
- RNF145 (ring finger protein 145)
- RYBP (RING1 and YY1 binding protein)
- SOD2 (superoxide dismutase 2)
- SERPINE2 (serpin family E member 2)
- LRRC23 (leucine rich repeat containing 23)
- TSC22D2 (TSC22 domain family member 2)
- DENND4A (DENN domain containing 4A)
- FOSL1 (FOS like 1, AP-1 transcription factor subunit)
- TGFB1 (transforming growth factor beta 1)
- ADM (adrenomedullin)
- STC2 (stanniocalcin 2)
- SERPINE1 (serpin family E member 1)
- ABLIM1 (actin binding LIM protein 1)
- CAPZA2 (capping actin protein of muscle Z-line subunit alpha 2)
- SSBP2 (single stranded DNA binding protein 2)
- GMCL1 (germ cell-less 1, spermatogenesis associated)
- INSIG2 (insulin induced gene 2)
- RCOR1 (REST corepressor 1)
- SLC38A2 (solute carrier family 38 member 2)
- POU2F2 (POU class 2 homeobox 2)
- TTC3 (tetratricopeptide repeat domain 3)
- GFPT2 (glutamine--fructose-6-phosphate transaminase 2)
- SMOC1 (SPARC related modular calcium binding 1)
- IGF2 (insulin like growth factor 2)
- PDIA3 (protein disulfide isomerase family A member 3)
- SEMA3C (semaphorin 3C)
- CEMIP2 (cell migration inducing hyaluronidase 2)
- MARCKS (myristoylated alanine rich protein kinase C substrate)
- MXD1 (MAX dimerization protein 1)
- MLLT10 (MLLT10 histone lysine methyltransferase DOT1L cofactor)
- CTBP2 (C-terminal binding protein 2)
- NR4A3 (nuclear receptor subfamily 4 group A member 3)
- NR3C1 (nuclear receptor subfamily 3 group C member 1)
- MAP1LC3B (microtubule associated protein 1 light chain 3 beta)
- CCDC88A (coiled-coil and HOOK domain protein 88A)
- RBPJ (recombination signal binding protein for immunoglobulin kappa J region)
- MBOAT2 (membrane bound glycerophospholipid O-acyltransferase 2)
- DDIT3 (DNA damage inducible transcript 3)
- RTN3 (reticulon 3)
- MYOF (myoferlin)
- REV3L (REV3 like, DNA directed polymerase zeta catalytic subunit)
- RFX2 (regulatory factor X2)
- TRA2A (transformer 2 alpha homolog)
- CLIP4 (CAP-Gly domain containing linker protein family member 4)
- BRD2 (bromodomain containing 2)
- CRIM1 (cysteine rich transmembrane BMP regulator 1)
- CDH13 (cadherin 13)
- USP37 (ubiquitin specific peptidase 37)
- MTSS1 (MTSS I-BAR domain containing 1)
- SEMA5A (semaphorin 5A)
- EPB41L3 (erythrocyte membrane protein band 4.1 like 3)
- SRP54 (signal recognition particle 54)
- MMAB (metabolism of cobalamin associated B)
- UACA (uveal autoantigen with coiled-coil domains and ankyrin repeats)
- TUBA1B (tubulin alpha 1b)
- COL6A3 (collagen type VI alpha 3 chain)

Decreased expression (100):
PTGS2, FN1, CYP1B1, GAPDH, SQSTM1, TMEM156, CANX, ITGA1, ITGA2, ASPH, NAMPT, OSMR, GLIS3, EXT1, HIF1A, NRG1, DCBLD2, NRP1, HLA-B, TMSB10, FNDC3B, SYT1, ETV6, CD44, NPM1,
PRRC2C, MCTP2, KLHL5, HSPA5, PTMA, TRIO, RPS27A, SMAD3, CAB39, ETV1, FNBP1, STAT1, HMGA2, FOXP1, IFI16, S100A6, AHR, PELO, TXNRD1, IFI27, HIPK2, B4GALT5, UBC, ACTN4, SMYD3,
SVIL, RUNX2, CTNNB1, EREG, ABCA1, LOC112694756, TFPI, DDX5, MYH9, VIM, MT2A, CDCP1, NAP1L1, ARL6IP1, ENO1, VCL, GPCPD1, MKI67, PTK2, NRIP1, UBE2K, SMURF2, CTNND1, DST, PKM,
NPC1, RPS12, RAD21, SYNJ2, RPL26, HS2ST1, RRBP1, HNRNPU, RACK1, SMOX, TPT1, MAP1B, DHRS3, ETNK1, TGFBR2, APP, NFE2L2, ITGB5, ADAR, LRMDA, RPL23, ANKRD11, TAS2R14, SFTPA2, PTBP3

Gene set: Triclosan_SW 900
Triclosan perturbation in SW 900 cell line (Tahoe Therapeutics)
